Gene list: CPC018 NPC 24H-trichostatin a-10.0
Species: Homo sapiens
Database: Enrichr library LINCS L1000 Chem Pert
Set type: genes differentially expressed after treatment with a drug or compound
Resource: https://clue.io/

Up-regulated or higher (154):
AAGAB, ABCF1, ABHD2, ACAT2, ADAM17, ADAP1, ADARB1, ADIPOR1, ADM, AKR1C2, ALOX15B, ANKMY2, AP1M2, APBA1, APBB2, ARFGAP1, ARHGEF2, ARL4C, ARMC1, ARPP19, ASB4, ATP6V0E1, ATP8B3, AURKA, B4GALT6,
BGN, BHMT2, BLNK, BMP10, BMP15, BTF3P11, C1QA, C1QB, C9ORF38, CA5BP1, CACNA1D, CACNB2, CALM1, CAMK2B, CAMSAP2, CAPN10, CARMIL1, CCKBR, CCNA2, CCND2, CCT6A, CD58, CD86, CDK10, CDK13,
CDK5R1, CDKN2A, CDYL, CENPS, CEP85, CHMP6, CHST3, CIB2, CLDN15, CLEC16A, CMPK1, COG4, CPNE3, CREB3L1, CREBL2, CRIM1, CTSS, CYP1A2, CYP51A1, DAG1, DDX27, DHRS12, DKC1, DLEC1, DLGAP4,
DMWD, DNAJC8, DR1, DRD1, ECEL1, EDA, EDA2R, ELP4, EMG1, EPHA3, EPOR, ERG, ETF1, FBXO24, FCER1G, FRS2, FUS, GHR, GLP2R, GNAI3, GOLGA1, GP2, GRTP1, GSTA4, GTSE1,
HESX1, HMCES, HMOX2, HPRT1, HSPH1, IFNA2, IQGAP1, KCNH6, KCNS3, KDM5A, KIAA1549L, LAP3, MAP3K4, MBOAT7, MELK, MINDY1, MTF2, NFIB, NFKB2, NOL3, NPEPL1, NPPB, OLFML2B, PAX8, PLXND1,
PROS1, PSME2, RASA1, RASGRF1, REEP4, RETREG2, RPA1, RREB1, SCP2, SERPINA6, SLC14A2, SLC25A14, SLC5A6, SMC1A, SOX11, SPINK2, TAF7L, TFCP2, TOR1A, TXNDC9, UGGT1, UTP14A, VCAM1, WNT7A, WSB2,
ZNF813, ZNF816, ZNF862, ZNF91

Down-regulated or lower (170):
ITIH4, OGFRL1, IL12A, CHRNA4, UCP3, PPWD1, LOC1720, MTFR1, ANAPC5, KCNA6, HOXB8, PPP1R13B, DNAJC9, MFNG, EAF2, EFCAB11, EPAS1, ALX3, CLINT1, TOP2A, ESYT1, ACTR5, KIAA0319L, PPP2R5D, APRT,
POP4, DYRK1B, ICAM2, CFLAR, TAFAZZIN, CALU, COX7A2, EIF1AX, PIGB, ETAA1, NRIP3, GABRR2, NUCB1, KRIT1, CUL9, RPL39L, API5, HNRNPA3, ILK, MSH6, TSSK2, CBLB, COL10A1, CBFA2T2, ABCC3,
MVB12B, STAMBP, CRISP3, PUF60, GNAO1, ARHGAP33, TPD52L2, SEC22B, APOBEC3G, RADX, BLCAP, TIMP3, METRN, ZNF132, SNCA, PRRX1, CALY, PRKCI, COL16A1, PPFIBP2, NPFFR1, MPP3, TCF12, CCNH, C1orf56,
MAPKBP1, SRC, ADGRE5, TMPRSS3, KIR3DL1, ECPAS, PCLAF, CLEC7A, CDKN2D, ADD3, PPIA, HBB, NOX4, BHLHE40, CACYBP, NR2F6, NR2E3, ETHE1, ID3, TMCO1, ADGRB1, GPR137, KDM4A, AKT1, CCNT2,
EYA2, CHMP2B, NTRK2, CCDC7, AJAP1, CRYZ, ATXN1, GNB5, AICDA, GM2A, GK2, CCNP, CPPED1, PPP1CA, NPR2, BRF2, IGF2R, KIF20B, GFPT1, HLA-DQB1, PSRC1, ADCY2, RIMBP2, CYP1A1, MEST,
HMG20B, DBP, CLTB, NAV2, ERLIN1, C6orf47, BICD2, CAD, ATP8B2, GAPDH, ID4, BAHD1, FRMPD4, ABCE1, RUVBL1, IGF1R, AKAP13, HHLA1, BCLAF1, NRXN3, CSGALNACT2, NPAS2, EIF5A, KRT31, ADSL,
CNOT6, COCH, CASP1, CDK16, DICER1, CRK, YME1L1, FBLN1, B4GALT7, CASP3, AASDHPPT, COL11A1, AGER, CDHR1, P3H2, NOP56, BAZ2A, UBE3B, KIF1C, HAX1
